# BC-52-WF67_0.01uM

Organism: Homo sapiens
Source: Harmonizome dataset NIBR DRUG-seq U2OS MoA Box Gene Expression Profiles
Set type: drug perturbation
Association: gene-drug perturbation associations by differential expression of gene following drug perturbation
Measurement: gene expression by RNA-seq

Dose=0.01uM, Proglumide, CCK2 (CCKB/Gastrin) Antagonists targeting CCKBR (Novartis, 4922)

Increased expression (14):
SERTAD1, RPS28, MTHFD1, THOC6, MYL2, RPS18, VAPA, SELENOW, MYL6, RPS16, ERH, STOML2, PPIC, MZT2A

Decreased expression (31):
XAGE5, KCNJ3, SF3B5, MCTS1, NSD3, CMC2, GPX1, CCDC86, ZNHIT3, LGALS3, ATP5F1B, APOLD1, CHPT1, MRPL40, KMT2B, JPT1, NDUFA8, MED13, WEE1, WNK1, SLU7, GNB5, TACO1, NDUFB1, PSMB1,
RASGRP2, LINS1, CDKN1B, PLEKHO2, UNC119, CCDC6

Link: https://pubchem.ncbi.nlm.nih.gov/compound/4922
